Mapping Allelome Tissue-Specific Allelic GSE75957 24
Mus musculus, Enrichr library RNAseq Automatic GEO Signatures Mouse

Study: GSE75957
Set type: genes differentially expressed between conditions of a GEO RNA-seq study

Up-regulated or higher (250):
Zranb3, Stmn2, Gars1, Kif18a, Phf11d, Kdm3a, Dmd, Ptk7, Hells, Brca2, Rps7, Ipo7, Mcm2, Kdm4c, Gnl3l, Lbr, Kbtbd8, Rpl7a, Tkt, Fancm, Tet2, Pals2, Cadm1, Nanog, Idi1,
Gm14296, Hspa4, G3bp2, Gm42927, 2610021A01Rik, Wdr76, Zfp960, Polr1b, Zfp850, Adh5, Ran, Ell2, Rif1, Gm14443, H1f2, Wdr43, Zfp42, Slc25a13, Rpa1, Nup155, Vbp1, Eif2a, Etv5, Ptcd3, Set,
Mycn, H2ax, Gm14325, Jam2, Serpinb6c, Gsr, Mcm6, Uck2, Alg13, Fignl1, Gm4631, Fxr1, Rnf17, Mthfd1, Helb, Serbp1, Chek2, Taf1d, Rpl7l1, Mreg, Rcor2, Prc1, Zfp984, Kdm5b, Fanci,
Apobec3, Gnl3, Socs2, Setx, Zfp961, Dkc1, Mtrnr2l7, Sgo2a, Fbxo15, Sall4, Nucks1, Smc2, Mcm10, Zfp951, Lrpprc, Apoe, Esco2, Chek1, Ephx2, Sgk1, Trpm1, Rpl14, Cep55, Tasor, Ankrd10,
Cemip2, Scd2, Pkm, Eif4a1, Cebpz, Gm17132, Trim37, Gart, Mtf2, Prmt3, Zfp534, Zfp936, Pcna, Rpl35, Ipo5, Bzw2, Cd84, Timm8a1, Rpl22, Hmga1b, Gm14412, U2surp, Nfatc2ip, Urb2, Ybx1,
H4c9, Grip2, Pfkp, GM13225, Nampt, Cct4, Lap3, Nipsnap1, Eprs1, Asns, Gm9531, Ark2n, Shmt1, Pgk1, Pola1, Tfcp2l1, Fam169a, Trim28, Parp1, Cdca7, Slc7a3, Msh2, Usp7, Heatr1, Creb5,
Uhrf1, Mak16, Morc1, Ly75, Zfp985, Ppat, Rrn3, Hmmr, Tyms, Pten, 1810009A15Rik, Ppa1, Actl6a, Msh6, Rsl1d1, Slc2a3, Tcte2, Ctbp2, Gm3604, Akap12, Smtnl2, Zfp981, Odf2, Kpna2rt, Zfp1007,
Zfp141, Acp6, Poglut1, H2bc6, Psat1, Dbf4, Nop58, Nop56, Gm14391, Ftsj3, Acly, Upp1, Kif11, Bub1, Csde1, Hmgcs1, Gcsh, Zfas1, Gm14403, Ccdc107, Zfp982, Elovl6, GM21897, Zfp600, Eif2b5,
Anp32a, H4c16, Tars1, Rpl31-ps8, Atad2, Paics, Top2a, Inpp5d, Rpl3-ps1, Epha4, Gm21769, G3bp1, Pias2, Xpot, Hsp90aa1, Pa2g4, Wdr12, Sinhcaf, Zfp992, Zfp57, Rpl36a, Zfp980, Aars1, Smarca5, Eef1g,
Zfp998, Zfp979, Rps3, Reg2, Alms1, Morc3, Gsta4, Scd1, Bcat1, Slc25a36, Utp18, Pign, Fkbp4, Pfas, Lama3, Dennd2c, Zfp26, Ckap2, Zfp988, Ercc6l, Ptges3, Zfp292, Npm1, Pop1, Nr5a2

Down-regulated or lower (250):
Maged1, Itga5, Slc38a6, Sfmbt2, Ets2, Lamb1, Tpcn1, Trim44, Slc30a2, Rbms2, Lamb2, Phf8, Gpc1, Srgap3, Zswim8, Flvcr2, Serpinb9b, Niban2, Slc16a3, Furin, Gaa, Bbx, Spint2, Tpm4, Dlgap4,
Cpd, Clip1, Septin8, Kank1, Myo1c, Anxa11, Sema4d, Ca2, Sri, Dusp9, Fndc3b, Ripor1, Gnb1, Lrp10, Stard8, Slc4a2, Aplp2, Basp1, Gm2a, Cds1, Lgals1, Gata2, Pdcd6ip, Arhgef5, Parp4,
Slc25a51, C2cd2, Kctd12, Cd164, Smtn, Gm13340, Arid3a, Zmiz1, Gnb2, Ndrg1, Arhgef1, Mprip, Ankrd13a, Gnas, Rbms1, Arhgef6, Laptm4a, Tspan9, Tgfbr3, Btg2, Nabp1, Pxn, Gng12, Gpr137b, Lonp2,
Ext2, Sparc, Kitl, Dysf, Fbxw8, Mest, Rhoc, H2-D1, Cnn2, Krt18, Slc35f5, Col4a2, Snx9, Tns1, Actn4, Rac1, Plet1, Smarcc2, Amot, Qsox1, Gprc5c, Khnyn, Slc38a1, Ube2h, Sdc1,
Krt8, Agpat3, Atp11a, Sin3b, Bahd1, Arhgap29, F2r, Osbpl2, Fkbp1a, Mbnl3, Phldb2, Pdlim1, Slc13a4, Akt1, Afap1, Plxnb1, Fam168a, Lgals3, Epb41, Rhob, Numb, Bcar1, Mtmr4, Pde10a, Pakap,
Prss8, Eps8l2, Itgb1, Tmem150a, Natd1, Las1l, Rb1, Anxa4, Cyb5r3, Cmtm4, Tmem94, Arhgap31, Tgm2, Adam10, Ppp2r3a, Ankrd33b, Rnf14, Crip2, Stk40, Vat1, Slc7a5, Csnk1d, Fhod1, Mmp15, Mvp,
Podxl, Serpinh1, Fbxo21, Marchf8, Abca3, mt-Nd4, Rap2c, Adcy7, Elovl1, Gna11, Clip2, Ctsa, Ppfibp2, Pkp2, Inf2, Cdh3, Sh3glb1, Glmp, Plagl1, Limd1, Otud5, Tagln2, Slc26a2, Peg10, Lasp1,
Cd63, App, Zfand3, Ilk, Kif1c, Plec, Mef2d, Ugp2, Cdkn1c, Serpine2, Iqsec1, Mapre2, Pja2, Slc39a14, Cald1, Eps15, Naga, Iqgap2, Slc45a4, Gns, Hmgn2, Ldhb, Anapc2, Rnd2, Slc30a4,
Cers2, Psap, Ctdspl, Noct, Rrbp1, Dynll2, Hspg2, Obsl1, mt-Cytb, Gna12, Lepr, Lzts2, Tpm1, Jup, Col4a1, Gnai2, Vmp1, Epas1, Por, Eif1, Myo18a, Peg3, Cd320, Arf2, Pard6b,
Tulp4, Krt7, Serinc3, Csrp1, Shisa5, Rxra, Maoa, Pea15a, Plekha6, Slc40a1, Hsd17b11, Csnk1e, Maged2, Anxa5, Creb3, Vasp, Smarca2, Plin2, Klf6, Mbnl2, Atp6v0c, Rtn3, Arrb1, Anxa2, Atxn10
